FLI1 KD HUMAN GSE27524 CREEDSID GENE 1611 DOWN
Homo sapiens, ChEA3 benchmark signatures

Content: genes that go down after a single transcription factor is knocked out, knocked down or overexpressed (GEO study)

Genes (293):
MRTO4, WWC1, MGAT4C, YRDC, REEP1, MYC, CAMTA1, GFRA2, KHK, NAA15, STEAP3, MAFF, FUT9, UBIAD1, STEAP1, CDH8, ORC1, POLR1G, THEM6, PRR5L, TXNIP, CDC25A, SLC5A6, PUS7, NPY5R,
SRSF6, CCNE2, NKX2-5, MYBBP1A, KLF2, PNO1, DDX21, MCM4, IL1RAP, MSC, BAMBI, EEF1E1, PUS1, H2AC6, NR0B1, TTC13, SGK1, CALML4, ADRA1D, FCHSD2, E2F1, SDC4, PALS1, ZDHHC3, GINS3,
NKX2-2, EXOSC7, PMM2, FAS, RUBCNL, KCNN1, SLC7A6, ID4, DYNC1I1, IGF1, RRP7BP, TTLL12, RAB11FIP1, PRKCB, OSTM1, WDR76, KCNJ18, MYB, SUV39H2, PAPPA, SSR3, HSD17B2, MYOM2, DDX11, RUNX3,
IMP3, NLGN4X, PPIF, ZNF551, HSPA4L, MRS2, FZD1, NDUFAF4, CSPG5, PDSS1, TPSB2, H2BC12L, ADRB3, SLC24A3, EGR1, DUSP26, DAB1, DGKG, MCMBP, CADPS2, FGFR3, CLN6, NEDD4, RFWD3, LETM1,
CEP85, HTR1F, SMAGP, UNG, GCH1, NFATC2IP, KDSR, ID2B, CLDN1, CLSTN2, RAP1GAP, DNAJC12, URB2, ST8SIA5, FHL2, C7, CCDC86, BCL11B, EGR3, CAPN15, BYSL, SNHG17, YPEL5, RET, FOS,
NIP7, PKMYT1, DBNDD2, RRP9, SKP2, POP1, TBC1D5, ID2, NPR3, RRP1, LBH, CHRNA5, NPY1R, MTERF1, SOX2, XRCC3, CDCA4, PNP, EPB41, HK2, ARC, KDM7A, UTP20, PYCR3, MARCHF1,
NOP2, BATF3, IDH3A, BRIX1, KIT, SLC29A1, SLC25A32, GNA14, PCSK2, SLC26A2, PLAGL2, NR4A3, NUDT11, CDC6, TFDP1, TFRC, GLCE, PAX9, RHOH, UAP1, HHEX, NOL6, DAPK1, SSX2B, PEG3,
DCTPP1, TRPM4, NUP50, TXLNG, FOSL1, ADAMTS1, CACNB2, MAK16, LYRM1, NUP58, KALRN, TRIB1, RCL1, RCOR1, GRWD1, NOLC1, RASSF1, SNORA21, CD83, PPP1R1A, PADI2, DLG2, TMEM243, ABHD6, POU4F2,
CALCB, SLCO5A1, USP36, DLX5, SYNC, ABTB2, PCDH8, PLS1, IRX5, TFEC, CCND1, ZNF124, RNF125, SLC11A2, CHN2, XPO4, TRIM9, CITED2, DAPK2, AKAP8, RAMP1, F3, MIR22HG, DKC1, KLHL21,
POU4F1, KIFC3, TOR1B, BCL7A, POLR3K, PPRC1, SNHG3, DCLRE1A, RPP25, FDX1, SLC35F2, LRRC8B, NT5DC3, USB1, CXCR4, HOOK1, FAT4, EXOSC9, RIBC2, ETS2, E2F5, AEN, TNFRSF21, GRK5, NUDT15,
TEAD4, SH3PXD2A, SH2B3, FGF13, RRS1, GYG2, KMO, EGR2, HOXD13, JCAD, ZNF239, FADS3, ALPL, TIMM50, WT1, ZBTB16, DCLRE1B, TNFRSF12A, DKK2, FLI1, CER1, DTL, PTGER3, CDC45, MYO10,
PPAN, EXOSC4, EXO1, EXOC6B, SHISAL1, GRPEL1, PKP1, MCL1, UBE2G2, BRIP1, SIK1, CCNE1, RIPK4, OBI1, ATP1A1, PARM1, FEV, DDX52
